Organism: Homo sapiens
Source: Harmonizome dataset Tahoe Therapeutics Tahoe 100M Perturbation Atlas
Set type: drug perturbation
Association: gene-drug perturbation associations by differential expression of gene following drug perturbation
Measurement: gene expression by RNA-seq

Increased expression (100):
GAPDH, HSPA5, AREG, FTL, HSP90B1, GOLGA4, RPS12, EREG, FTH1, EIF1, MDM2, RPS3, RPS8, RPS6, EEF2, RPL37A, RNF145, NPM1, RPS2, LDHA, RPL12, GFPT1, RPL11, YBX1, LMO7,
RPS13, RPL13A, EXT1, BRD2, COG5, RPL9, CALR, HNRNPH1, TNFRSF10B, RPL7, RPL35A, TXNRD1, EPS8, RPL26, CALM2, RPS27, ZFAND3, RBM39, RPS23, RPS29, RNF43, EEF1G, HSPA9, RPLP2, NEBL,
RPL36, RPS27A, HERPUD1, PNISR, VMP1, EIF2S2, PCBP2, MON2, CALM1, B2M, HSP90AB1, GDF15, CSNK1A1, PSME4, PAPOLA, IARS1, ATF4, SEL1L, GARS1, PNN, YTHDC1, KDM3A, DSCAM, RPS4X, RACK1,
BCLAF1, S100P, ASNS, ACBD3, RSRC2, OGA, RPL28, TNFRSF21, COPA, KMT2E, RPLP1, GADD45A, UBR3, GOLGB1, EPRS1, RPS19, PRAG1, AKAP9, TFG, TGFBR2, DNAJC5, SLC38A2, RPL31, CUL3, ANKRD11

Decreased expression (100):
- NPSR1 (neuropeptide S receptor 1)
- ATP1B1 (ATPase Na+/K+ transporting subunit beta 1)
- AHNAK (AHNAK nucleoprotein)
- CD55 (CD55 molecule (Cromer blood group))
- GRIN2B (glutamate ionotropic receptor NMDA type subunit 2B)
- GREB1L (GREB1 like retinoic acid receptor coactivator)
- NALF1 (NALCN channel auxiliary factor 1)
- TMSB10 (thymosin beta 10)
- PTMA (prothymosin alpha)
- FLNB (filamin B)
- ALCAM (activated leukocyte cell adhesion molecule)
- AGAP1 (ArfGAP with GTPase domain, ankyrin repeat and PH domain 1)
- RNF217 (ring finger protein 217)
- ANTXR2 (ANTXR cell adhesion molecule 2)
- PSD3 (pleckstrin and Sec7 domain containing 3)
- SLC35F3 (solute carrier family 35 member F3)
- MAML3 (mastermind like transcriptional coactivator 3)
- CEMIP (cell migration inducing hyaluronidase 1)
- CALB1 (calbindin 1)
- BCAT1 (branched chain amino acid transaminase 1)
- MUC5AC (mucin 5AC, oligomeric mucus/gel-forming)
- ONECUT3 (one cut homeobox 3)
- MUC17 (mucin 17, cell surface associated)
- KRT18 (keratin 18)
- SMYD3 (SET and MYND domain containing 3)
- GBE1 (1,4-alpha-glucan branching enzyme 1)
- FHIT (fragile histidine triad diadenosine triphosphatase)
- PITPNC1 (phosphatidylinositol transfer protein cytoplasmic 1)
- CCSER1 (coiled-coil serine rich protein 1)
- MAML2 (mastermind like transcriptional coactivator 2)
- PATJ (PATJ crumbs cell polarity complex component)
- DIAPH2 (diaphanous related formin 2)
- FERMT1 (FERM domain containing kindlin 1)
- S100A6 (S100 calcium binding protein A6)
- EHBP1 (EH domain binding protein 1)
- RIN2 (Ras and Rab interactor 2)
- RAD51B (RAD51 paralog B)
- ITGA6 (integrin subunit alpha 6)
- ACTN4 (actinin alpha 4)
- IMMP2L (inner mitochondrial membrane peptidase subunit 2)
- DENND1A (DENN domain containing 1A)
- SOX4 (SRY-box transcription factor 4)
- PTPRK (protein tyrosine phosphatase receptor type K)
- ARHGAP6 (Rho GTPase activating protein 6)
- PDE4D (phosphodiesterase 4D)
- SAMD5 (sterile alpha motif domain containing 5)
- MUC6 (mucin 6, oligomeric mucus/gel-forming (gene/pseudogene))
- TPM4 (tropomyosin 4)
- LRCH1 (leucine rich repeats and calponin homology domain containing 1)
- BAZ2B (bromodomain adjacent to zinc finger domain 2B)
- GMDS (GDP-mannose 4,6-dehydratase)
- EGFR (epidermal growth factor receptor)
- FUT8 (fucosyltransferase 8)
- PRELID2 (PRELI domain containing 2)
- MSI2 (musashi RNA binding protein 2)
- PHLDA1 (pleckstrin homology like domain family A member 1)
- ITPR2 (inositol 1,4,5-trisphosphate receptor type 2)
- BACE2 (beta-secretase 2)
- LGALS3 (galectin 3)
- ZBTB20 (zinc finger and BTB domain containing 20)
- TRIO (trio Rho guanine nucleotide exchange factor)
- LSAMP (limbic system associated membrane protein)
- LPP (LIM domain containing preferred translocation partner in lipoma)
- FRMD5 (FERM domain containing 5)
- MYO1D (myosin ID)
- YWHAZ (tyrosine 3-monooxygenase/tryptophan 5-monooxygenase activation protein zeta)
- FOXP1 (forkhead box P1)
- PTPRB (protein tyrosine phosphatase receptor type B)
- ITGB4 (integrin subunit beta 4)
- GPRC5A (G protein-coupled receptor class C group 5 member A)
- SLC2A1 (solute carrier family 2 member 1)
- SBF2 (SET binding factor 2)
- TAS2R14 (taste 2 receptor member 14)
- EEPD1 (endonuclease/exonuclease/phosphatase family domain containing 1)
- SPON1 (spondin 1)
- GPHN (gephyrin)
- SH3D19 (SH3 domain containing 19)
- GRB10 (growth factor receptor bound protein 10)
- INSR (insulin receptor)
- DLG1 (discs large MAGUK scaffold protein 1)
- NRN1 (neuritin 1)
- PPARG (peroxisome proliferator activated receptor gamma)
- EZR (ezrin)
- ST3GAL1 (ST3 beta-galactoside alpha-2,3-sialyltransferase 1)
- APBB2 (amyloid beta precursor protein binding family B member 2)
- PTPRR (protein tyrosine phosphatase receptor type R)
- FOSL1 (FOS like 1, AP-1 transcription factor subunit)
- LIMS1 (LIM zinc finger domain containing 1)
- DCBLD2 (discoidin, CUB and LCCL domain containing 2)
- GTF2IRD1 (GTF2I repeat domain containing 1)
- CFTR (CF transmembrane conductance regulator)
- CUX1 (cut like homeobox 1)
- FAT1 (FAT atypical cadherin 1)
- PCDH9 (protocadherin 9)
- RALGPS2 (Ral GEF with PH domain and SH3 binding motif 2)
- HMGA1 (high mobility group AT-hook 1)
- KLK10 (kallikrein related peptidase 10)
- TMEM123 (transmembrane protein 123)
- CCND1 (cyclin D1)
- VCAN (versican)

Gene list: LY2090314_LS 180
LY2090314 perturbation in LS 180 cell line (Tahoe Therapeutics)
